Gene list: NOTCH2
Organism: Homo sapiens
Source: Harmonizome dataset CM4AI KOLF21J CRISPRi Gene Perturbation Atlas
Set type: gene perturbation
Association: gene-gene perturbation associations by differential expression of gene A following perturbation of gene B
Measurement: gene expression by RNA-seq
notch 2. This gene encodes a member of the Notch family. Members of this Type 1 transmembrane protein family share structural characteristics including an extracellular domain consisting of multiple epidermal growth factor-like (EGF) repeats, and an intracellular domain consisting of multiple, different domain types. Notch family members play a role in a variety of developmental processes by controlling cell fate decisions. The Notch signaling network is an evolutionarily conserved intercellular signaling pathway which regulates interactions between physically adjacent cells. In Drosophilia, notch interaction with its cell-bound ligands (delta, serrate) establishes an intercellular signaling pathway that plays a key role in development. Homologues of the notch-ligands have also been identified in human, but precise interactions between these ligands and the human notch homologues remain to be determined. This protein is cleaved in the trans-Golgi network, and presented on the cell surface as a heterodimer. This protein functions as a receptor for membrane bound ligands, and may play a role in vascular, renal and hepatic development. Two transcript variants encoding different isoforms have been found for this gene. [provided by RefSeq, Jan 2011] (NCBI Entrez Gene Database, 4853)

Increased expression (229):
TLR5, COL20A1, ZACN, SLC5A8, SPINK4, SPINK6, PCDHB7, PKP1, HGD, GPR151, SLC6A18, GPR75, NTRK2, C1orf162, NR1I3, AMHR2, CALCA, TNFRSF19, CLDN2, RAB44, IL12RB1, SYCP1, HORMAD1, PNMA5, CRYGN,
BHMT2, GRIN2C, RPEL1, MYL4, OIT3, OR56A5, STAP1, EMCN, OC90, NEUROG3, SMIM5, CXorf65, TMEM191B, LRG1, ADH1A, ADAD2, UBE2U, POSTN, HAS1, GNAT3, FGF3, MYH13, SPATA31F3, RHEX, H3-7,
TMEM225B, DIPK1C, SPACDR, RTL9, ACOD1, FYB1, MT3, MCTS2, SMIM45, CD8B2, SPMIP7, DRC5, SPATA31H1, CIMIP2C, EPCIP, WASL-DT, LINC02268, CSP2, LINC02798, OR10H5, MYH8, C15orf62, LRRN4CL, HNF1B, PCDHGC4,
EXOC3L4, PIWIL3, CREB3L3, APOBEC1, ZAN, REP15, RASD1, XKR3, VN1R5, SIM1, RHCG, STX11, FMO3, TMPRSS4, WDR64, TREX2, SAG, MIP, FNDC9, LRRIQ3, FAM163A, KLHL41, PRM1, ADAM7, LAIR1,
C11orf16, KCNF1, CBX8, DRD2, CXCR2, AQP7, LRRC46, CCL24, AKR1B15, CLIC5, GRIN1, ZNF703, RGS11, HOXD3, TESPA1, AQP8, PCDHGA2, WNT7A, BCO1, CD28, CDH22, HMGB4, LGALS12, LY6G6D, FAIM2,
KCNA2, HLA-DMB, GJC2, GOLGA8M, PLCD4, PGR, TIPE2, RAB40AL, LENEP, SVOP, IL9R, FGB, FGR, TG, SIGLEC16, NR5A1, PDK4, NGB, RUFY4, HHIPL2, LST1, SLC7A4, P2RX7, NUTM2F, PLGLB1,
CARD6, KRT15, SHOX, THEM5, GPRC5D, FBXO39, KRTAP4-1, TMEM184A, MORC1, CHTF8, C5orf46, ASCL1, GALNT5, CLEC2A, CEPT1, SAPCD2, NCAPG, ZNF761, PTMS, MYO7A, RIPK1, POMT1, RPS17, NODAL, H3C13,
TSG101, IRGQ, HJURP, CTH, PQBP1, ATG2A, CANX, USP54, ZNF589, CCDC144A, MON1A, ANO7, CCDC24, CRACDL, RRS1, IHO1, PENK, EIF4A2, ADAM2, CD5, TCTN3, CHRNA10, PCOLCE, COQ9, STOX1,
KCNG2, LOC730098, GOT1, RPN2, SPOCK2, RSPH1, CIMAP2, SMIM36, JMJD7, TNFRSF18, CORT, SLC41A3, PAFAH1B2, HYCC1, ADCK1, B4GALT7, WDR25, SIMC1, CHD1, SSBP4, TMTC3, CASTOR1, CACFD1, MANBA, DPP4,
UBAP1L, RASGEF1A, DHCR24, CTNNA2

Decreased expression (113):
CHL1, SARAF, IKBKG, ANGPT4, ZBTB47, ZNF879, NOTCH2, LSM11, C8orf74, MEIKIN, TMEM121, TRPC5OS, CAPS, HLA-DPA1, TMC2, PFKFB4, GALNT9, ODAPH, KCNIP3, GCKR, GTSF1, SH3TC2, COL6A6, COX7A1, FER1L6,
NAPSA, SCG2, RSPH6A, GFAP, TUBB1, RSPO3, SLC23A3, PARP15, NAT16, ENTPD3, RIBC1, FCER1G, CREG2, SP100, PTGDR, PTPN22, VTCN1, OR6A2, COL6A3, POLD1, NRIP1, KRTCAP3, FLVCR2, FRAT1, CYP1B1,
PTGIS, ARF4, RANBP3, UBXN1, NTNG1, FANCI, SLC44A5, EMC7, NOTCH2NLA, ATG2B, PRKCI, UBE2B, IGFBPL1, MGAT5B, PAPSS2, POLD4, ASIC4, EOLA1, GPHA2, KRABD2, PTRH2, CCDC51, CALR, CCDC102A, HPCAL1,
CDK2AP2, QRICH1, ZMYM3, DRC8, BCLAF1, UPRT, MAVS, PPP4C, SLC27A2, LCN10, MAGEA4, DOCK3, C21orf58, TSSK6, TMT1B, SNX30, RPL8, VWCE, MCM5, ATG16L2, TINF2, CYP4V2, TUBB2A, MYL6B, FBLN5,
LCT, KCTD21, CALHM2, ONECUT2, PET117, CRYAB, MKNK2, P4HA2, C16orf89, SFMBT1, NR3C1, MTX3, SP1
